Organism: Homo sapiens
Source: KnockTF
Method: differential expression after knockdown or knockout of a transcription factor or cofactor; direction is not given

Most changed genes, in the source's order (500):
PLP1, CHI3L1, SLC26A9, CXCR4, SYT13, COL3A1, KRT15, TLR4, RND3, NRG1, PKHD1L1, LBH, KLHL4, KCNH2, DLX3, COL17A1, PAX6, C6orf141, METRNL, PLA2G2A, ADAMTS14, ERC2, NR4A2, PBX1, MYOF,
KCNF1, IGFN1, NRXN3, DKK4, CSMD3, EGR3, EPHB1, GRIP1, QPCT, TNS4, GULP1, TINAG, CTSE, ATP2C2, MCTP1, CDKN2B, CPM, IL31RA, PARP8, RFPL4A, NRCAM, RASSF2, CCDC198, SYNPO, ITGA10,
CTXN1, CDKN2B-AS1, HDAC9, AREG, CALB2, IL18, KLF4, MAF, EREG, ITGA3, MSN, GSDMA, NOSTRIN, SHROOM4, CACNA1F, CAV2, PRKG2, LAMB3, SETD7, SNPH, VSIR, PALLD, MICAL2, GPR161, HAL,
PCNX2, ZNF804A, TANC2, HES2, VGF, DGKH, BTN1A1, GDNF, GREM2, GALNT12, NRSN1, ARHGAP40, ETV1, FIBCD1, MYBPC2, CD93, KCNH3, IRF4, TRIM7, PRICKLE2, ASB4, IGFL4, SCN7A, DUSP4, FRMD5,
PRF1, KCNH6, ARG1, NFATC1, PTPRD, HECW2, COL1A1, SOX4, DNAAF19, KRT80, SEMA3C, MAPK11, TSHZ2, TSPAN5, GLIPR2, SEL1L3, NTSR1, CORO2B, MGAT5B, CCDC110, ZNF467, KRT12, WLS, RBP1, PDGFRA,
GNG12, TUBA1A, ARAP3, HSPB8, SESN3, TGFB2, ETS1, CREB5, APBA1, PHACTR1, CD274, CHST6, TAGLN3, SCARNA16, ARL4C, KCNN4, ODAD1, SLC38A8, BHLHE41, LRP2, SLC16A12, ECM1, HABP2, VCAN, PLCB4,
GFPT2, TMEM132B, C20orf144, AMOTL1, TMEM121B, RASA3, MAML3, LY6G5C, LEMD1, TEX15, NGFR, TMCC2, PWWP3B, FAM89A, LCN2, IFI27, UPP2, LEFTY2, SH3RF3, XKRX, PRSS23, CPEB1, ADAMTS7, GCNT3, KLHL29,
EPB41L4A, FBLN2, HEPHL1, CRABP2, SHISA4, VASH1, ALLC, DNAI4, TMEM92, RNF186, ZIC2, FJX1, LIPH, BACE2, PDE5A, KIRREL1, NFAM1, KLK6, TTC9, PIK3R3, SNCG, BIK, SLAMF9, REEP1, GGN,
AHNAK2, PRSS22, RASSF6, INHBB, LEF1, PODN, CDCP1, PPP2R3A, HS6ST2, HCST, DUSP5, CAMK2A, FAIM2, CYP1A2, BCL2A1, HEY1, CHSY3, AGR2, KLRC2, RASL10A, LRRN4, CPA4, XIRP2, LILRA2, CCDC74A,
LTBP1, ARAP2, FMNL1, MRAP, KCNJ10, LAMC2, ELOVL4, CHAD, MACC1, NR5A2, ADAM19, CSDC2, TLX1, FSIP2, GALNT7, ARSI, CLCF1, UCA1, TRIM29, SPATA12, GGT5, EXPH5, SLC7A10, LGI4, PGM5,
ST6GALNAC3, ALKAL2, B3GNT7, SMARCD3, CCND2, COL10A1, PLB1, TMEM63C, CNIH2, CDKN2A, FRMPD2, EEF1A2, SYT11, S100A11, OXTR, MYEOV, IQSEC2, KIF1A, MAP6, RTL9, SOCS2, PLAU, SRPX2, PHLDA2, UGT1A3,
SYPL2, RAMP1, MFAP3L, DOCK11, TIE1, CYP24A1, SYTL4, MMP3, KRT13, CELA3B, KRT23, PDLIM7, NES, HOXC8, LAMP3, GAD1, RASGEF1B, ESAM, FANK1, NRP1, SLC4A3, KRT19, ABCG1, MECOM, JPH2,
DPYSL3, TPD52L1, RAB3B, MAP3K12, SYCE1L, RAB9B, SIGLEC14, IFI44L, BICDL1, LYSMD2, KIF5C, LAMA3, FUZ, ADD2, DLX5, FGF12, C1QTNF4, CMKLR1, LOC100128164, ARHGDIB, CHRNA2, SLC37A1, FXYD3, TMOD2, KLF5,
MIR23AHG, OSBP2, SLC26A3, TIMP1, RARB, CD160, GDAP1L1, CNTN4, INA, TANC1, FXYD1, CD109, TGM5, CACNA1H, C7, NKAIN1, DLX1, PALM2AKAP2, IL11, UNC5A, WIPF1, EFNB2, TPPP3, FUT1, BFSP1,
IDUA, MMP2, SIDT1, CAPN2, IL15RA, TMSB4X, SCGN, SPINT1, LBP, C6orf47, KRT20, DPYS, RPLP0P2, CDH10, SCG3, SPDEF, MED12L, DPYD, DNM3, TMEM71, PRDM6, CNGA1, ISM1, RLBP1, ANXA3,
HEPN1, UTS2R, EIF4E3, CCDC148, COX4I2, GALNT10, STMN4, NDRG4, LAMC3, CLDN2, ITGA5, RBPMS2, MCF2L2, RASAL1, NPR3, KCNQ4, FASLG, LOXL2, NAV1, LMX1B, EGF, ACVRL1, SCN2B, UBASH3A, ANKDD1A,
RNF150, C14orf39, DCHS2, ACTN3, PRKD1, DYRK3, TFF2, TRIM34, CARINH, MOV10L1, ADCY10, MMRN2, WFDC3, GBP3, CDH24, TNFRSF9, POM121L9P, LRRIQ1, PTPN7, HYDIN, HJV, CCDC73, RNASE1, ACR, MDFI,
PCSK5, SEC14L4, CNN1, MMP24, GABRR3, SLC43A3, TSPAN11, PLEKHG1, GOLGA6A, ITGB3, CAMK2N2, TRIM31, EPSTI1, RBM20, PAEP, UBASH3B, SBK1, DISC1, PCDH1, SNAI2, CDH17, SLC4A4, ESRP1, SEPTIN4, POF1B,
LGR6, ENHO, OR2H1, VGLL3, MGAM, S100A3, DUSP13B, L1CAM, ZNHIT2, ADAMTS9, PKIA, SERPINE1, FBXO32, SLC1A7, APOD, UGT2B4, KCNK6, PLPPR3, FSCN2, ZACN, MPP3, PLA2G4C, RTN4R, ZNF618, PRIMA1,
GPRIN1, B3GNT9, MYLK2, ZAN, TLCD3B, STOX2, HIC1, MUC13, MATN3, SH3RF1, PTBP2, ALDH8A1, ZBTB20, ATP1A2, ANKRD18A, PMAIP1, KLHDC9, SLC12A8, CARMIL1, JCAD, CMPK2, TMEM86A, GATA6, C1orf116, NAALADL1

Perturbed factor: PTBP1 (DataSet_02_120)
